# Characterization Protac Directed Brafv600E GSE148500 2

Organism: Homo sapiens
Source: Enrichr library RNAseq Automatic GEO Signatures Human
Set type: genes differentially expressed between conditions of a GEO RNA-seq study

Up-regulated or higher (250):
ABAT, ABCB9, ABCC2, ACSL1, ADAMTS15, ADAMTSL4, ADD3, AHCYL2, AHNAK2, AIF1L, AKAP6, ALCAM, ALDH3B1, ALPK1, AMBN, ANGPTL7, ANK3, ARHGAP26, ARHGEF10L, ARHGEF37, ARL4C, ARMC9, ATF3, ATP1B2, ATP2B4,
AZGP1, BEST1, BMF, C1orf198, C1QTNF1, CALCOCO1, CAPN3, CCN3, CCN5, CD36, CD68, CDKL5, CDKN2C, CELF2, CERS4, CERT1, CHST3, CITED1, COL11A2, COL14A1, COL16A1, COL21A1, COL4A5, COL5A2, COL9A2,
CPS1, CUBN, CYP1B1, DCN, DCT, DDR1, DEPP1, DGLUCY, DISP1, DKK3, DLEU7, DNAJB2, DNAJB5, DNAJC1, DTNA, DUSP22, DYSF, EEIG1, ELF1, ENPP2, ENTREP2, ERC1, ERV3-1, ETS1, FAM78B,
FAXDC2, FBN1, FGF1, FGFBP2, FHDC1, FOSL2, FREM2, GAS7, GASK1B, GDF11, GJA3, GLIS3, GPC6, GPNMB, GRIK2, GRM8, GTF2IRD2B, H2BC21, H3C6, H4C15, HHAT, HMOX1, HS6ST3, ID2, IGFBP5,
IL11RA, IL16, INTS4P2, IRF9, ITGA4, JAKMIP2, JUN, KAT2B, KCNJ10, KDR, KIF13A, KLF13, KLHL3, KRT6B, KSR2, LAMA2, LARGE1, LCTL, LGALS3, LSAMP, LYPD1, MAF, MAGI2, MAP1A, MAP1B,
MCC, MDGA1, MEF2C, MGAM2, MGP, MICAL2, MINDY1, MMP19, MOXD1, MR1, MTHFR, MTMR9LP, MTUS1, MVP, MYLK, MYRF, NAV2, NCALD, NDRG2, NFASC, NIBAN1, NR2F1, NR5A2, NREP, OLFML2A,
ORAI3, P2RX7, PBXIP1, PCDH10, PCDH20, PCDH7, PCSK2, PCSK5, PCSK6, PDE1C, PDZRN3, PGM2L1, PHACTR1, PLEKHG1, PLK2, PLP1, PLPP3, PMEPA1, PODXL, POU6F2, PPP2R2B, PRELP, PRKD1, PRUNE2, PTPRZ1,
PYGL, RAB3B, RASA4, RHOBTB3, RNF144A, RNF150, ROBO2, ROM1, RP11-206P5.2, RP11-295K3.1, RP11-667F9.1, RP11-726G1.1, RUNX2, SASH1, SCUBE3, SEMA3C, SEMA6A, SERINC5, SERPINF1, SESN3, SIDT2, SIPA1L2, SLC12A8, SLC16A4, SLC23A2,
SLC7A8, SLFN5, SORBS1, SORBS2, SORT1, SOX2, SOX4, SPP1, SRGAP3, ST6GALNAC2, STARD13, STKLD1, STON1, SULF1, SV2C, SYNC, SYT11, TANC2, TCN1, TENM3, TGFBI, THNSL2, TIMP2, TLCD2, TLN2,
TMCC3, TMEM178B, TMEM198B, TMPRSS5, TP53I3, TP53INP1, TP53INP2, TRAK1, TRIM9, TRPM3, TRPM8, TSC22D1, TSHZ1, TTLL3, TUBA1A, TXNIP, VGLL4, VPS39, WIPF2, WIPF3, ZEB2, ZNF536, ZNF608, ZNF773, ZNF862

Down-regulated or lower (250):
SPRY4, DUSP6, AK4, ETV5, DKC1, SFRP1, KPNA2, NT5E, TRIB2, RND3, UHRF1, TCP1, DIAPH3, TUBA1B, SNRPB2, RAD51, THRB, EGR1, RFWD3, WIPF1, SERPINE2, DDX11, ERRFI1, CHAF1A, ATAD2,
GNG4, SYTL5, MKI67, ABHD17C, NETO2, CLSPN, TFAP2B, LEF1, MCM4, ITGA6, PRC1, KIF23, SHROOM2, MYC, RFC2, ARNT2, ZWINT, ASF1B, DSCC1, HJURP, KNTC1, CDC45, ANLN, HTR7, NRCAM,
PDZD2, GNE, UAP1, IGSF3, COTL1, NUP205, TROAP, WDR76, EPHA2, GPRC5A, SSH1, SPRY2, CENPF, HAPLN1, RAN, RFC4, PNP, TPX2, SPAG5, TLE4, ITGB3, MCM7, HSPH1, BRI3BP, ANXA1,
ERCC6L, GEMIN5, NCAPH, SLFN11, FOSL1, MCMBP, SACK1D, IER3, E2F2, LDHA, TCOF1, BLM, URB2, TNFRSF10A, SH2B3, POU3F2, CCNB1, EYA1, PAPSS2, MRTO4, SLC20A1, KNSTRN, SLC43A3, LRP8, GINS2,
ALDH1A3, BUB1, MANSC1, DTL, KIF22, DSN1, BAIAP2L1, RAD54L, MCM2, NUP160, LMNB1, LOXL4, NCAPD3, FZD7, SEPTIN11, AKAP12, AURKB, DUSP4, POLD3, CDK2, NUF2, H2AZ1, WDR3, CDCA2, CEMIP2,
NUP107, IRS1, NEK2, RRM2, GPR153, ITGB5, DDIAS, CORO2B, NCAPG2, AEN, CCN1, SDC3, ETV4, KIF15, AMACR, NQO1, PAICS, EXO1, TINAGL1, STIL, CCNA2, TMX4, HMGA2, TM4SF1, MCM10,
PHC2, AMIGO2, PXYLP1, NCAPG, SOX11, PLK4, CDCA8, RCC1, E2F1, HMGB2, KIAA0040, KIF2C, IGFBP3, FANCI, NOLC1, FANCD2, MEX3A, HIVEP3, UCK2, CTDSPL, NPAS2, RACGAP1, LRATD2, TIMP3, SKA3,
TFB1M, MSH6, CEMIP, KCNN4, MCM5, VRK1, UBASH3B, KCTD15, TLR4, SLC1A1, PUM3, CDCA3, TICRR, SPRED2, CDC25A, UBE2C, FST, ZFP36L2, EBNA1BP2, LIF, INPP5F, ITGA9, POLQ, PFKFB3, KIF4A,
ARHGAP11A, RANBP1, TRIP13, SIRPB1, SRSF7, CIP2A, CDCA5, MCM3, TBL1X, NUSAP1, SHCBP1, FANCB, KIF18B, CTPS1, LDLR, VAT1L, TCF19, CLIC1, SHROOM3, AURKA, POLE, SH3TC2, ACTN1, HSPA8, CKS1B,
ORC1, TNFRSF21, FANCA, TOP2A, TGFA, KIF14, BUB1B, SLCO4A1, RMI2, TRNP1, CENPA, SPATS2L, POLE2, TYMS, UBE2T, KIFC1, BRCA1, CEP55, TFAP2C, GINS4, CCND1, IVNS1ABP, MCM6, MELK, PCNA

Study: GSE148500
